# S-Adenosyl-L-methionine (disulfate tosylate)_NCI-H460

Organism: Homo sapiens
Source: Harmonizome dataset Tahoe Therapeutics Tahoe 100M Perturbation Atlas
Set type: drug perturbation
Association: gene-drug perturbation associations by differential expression of gene following drug perturbation
Measurement: gene expression by RNA-seq

S-Adenosyl-L-methionine (disulfate tosylate) perturbation in NCI-H460 cell line (Tahoe Therapeutics)

Increased expression (100):
CD55, HSP90B1, PDE3A, PM20D1, HERC4, DPP10, CDH13, PITPNC1, SMOC1, AGAP1, FMNL2, PDE10A, SMAD2, PDLIM5, MAML3, TPT1, DST, VCL, INTS6, P3H2, SQSTM1, CTBP2, FNDC3A, ADGRD1, AUTS2,
CUX1, AGTPBP1, DENND1A, EXT1, HDAC4, PRELID2, ABL2, PTPRM, PCBP3, MAP7, CANX, GFPT1, XYLT1, DNER, DHRSX, CTIF, PRKN, RPH3AL, FAM107B, AKAP13, NR4A1, DOCK5, CAMTA1, WARS1, WSB1,
GOLGA3, FNIP1, CLIP1, ARHGEF10, RAB31, AEBP2, ZC3HAV1, LSAMP, ARIH1, ADARB2, ZSWIM6, SVIL, RABGEF1, EEF1A1, COPA, MACF1, CACNA2D3, OGDH, RAB7A, SEC31A, TENM2, NCOR2, BASP1, ADARB1, ATP1B3,
NT5C2, NTN4, PLEKHA5, RAD51B, HSPA5, FOXK1, SEPTIN9, TMTC2, ITPK1, CALU, CREB3L2, OXSR1, HNRNPH1, PDE4D, BACE2, PAPSS2, TBC1D22A, EPHA4, ZNF644, EXOC4, KDM4B, CADM2, PMM2, PPFIA4, SLC9A1

Decreased expression (100):
GAPDH, NAMPT, CDH11, TXNRD1, EFNA5, ASPH, CXCL8, FTH1, NRCAM, NEK7, HSPD1, HSP90AB1, RTN4, IGFBP3, TFPI2, VIM, SEMA3A, SLC39A8, CENPF, FTL, TMSB10, GDA, PTPN12, HSP90AA1, MFF,
FNDC3B, PABPC1, TOP2A, RPS6, EPB41L3, FN1, GRAMD1B, MKI67, SLC7A11, PTGR1, CXCL1, CTSC, AGFG1, ZNF292, TGFBI, RPL23, LDHA, SERPINB2, ATP5F1B, TNPO1, PGK1, SLF1, MAP3K2, TFPI, PCBP2,
COL8A1, WDFY2, LIMCH1, ANKRD28, ASPM, CARD16, POTEF, AKR1C1, PYGL, ENO1, RPLP1, TMX4, SRGN, LOC112694756, PTMA, PLCB1, RPL12, ITGB1, KMT2E, DPYD, GPRC5A, MATR3, YBX1, ERO1A, RACK1,
ENAH, DIAPH3, PRRC2C, CYP1B1, LPGAT1, PJA2, EIF1, PFN1, HIF1A, FAM13A, AVL9, ATP13A3, ADAM9, LUC7L3, ELL2, PKM, EIF4A1, LDHB, MAP1B, ZEB2, USP3, NDUFV2, OSMR, CDK6, RPS19
